Organism: Homo sapiens
Source: Enrichr library LINCS L1000 CRISPR KO Consensus Sigs
Set type: genes differentially expressed after knockdown, knockout, mutation or overexpression of the named gene
Resource: https://maayanlab.cloud/sigcom-lincs/#/Download

Up-regulated or higher (247):
A2M, ACOT9, ADA, ADAMDEC1, ADARB1, ADGRE1, AKAP8, ALDH1A1, ALDH2, ANGEL2, ANGPT1, ANKRD49, ANP32E, ANXA1, AQP1, ARPP21, ATP2B2, BAD, BCLAF1, BEX1, BEX4, BHMT, BPIFA1, BTG3, C1QA,
C2CD2, C3, C4BPA, C7, CADM1, CCDC28A, CCDC85B, CCL19, CCNA2, CCNB2, CCNE1, CD163, CD19, CD3D, CD44, CD52, CD74, CENPE, CEP57, CEP68, CFH, CHI3L2, CHN1, CKB, CKS1B,
CLU, CMPK1, CORO1A, CP, CR2, CRYM, CSGALNACT1, CXCL13, CYB5A, CYP1B1, CYP27B1, CYP3A5, CYP4B1, DDHD2, DDX18, DDX60, DEFA4, DKK3, DMD, DMTF1, DYNLT1, EFR3A, ELK3, ENPP2, ENTPD4,
F5, FABP5, FAM13A, FAM171A1, FBN2, FHL1, FHOD3, FN1, FOXC1, FRZB, FSTL1, FUCA1, FXYD2, GAPDH, GGH, GLDC, GRB14, GSTP1, HCLS1, HEBP2, HERC6, HEY1, HLA-DRA, HMBOX1, HMGN3,
HOPX, ID1, ID3, IFT57, IKBKE, IL32, IMP4, INA, ING3, INPP5A, ISCA1, ISG15, ITGAV, JRKL, KCNK3, KLF7, KLHL9, LCK, LMO3, LSM6, LTF, LTN1, LY75, MAD2L1, MAL,
MAOA, MDFIC, MELK, MET, MGLL, MICAL2, MICALL1, MLLT11, MMP1, MPO, MS4A1, MSMB, MT1E, MT1F, MT1G, MT1M, MT1X, MTMR9, MX1, MXRA7, NCAM1, NDFIP1, NDRG1, NEK7, NKX3-1,
NME5, NMT2, NPY, NR3C1, NRIP3, ODC1, PAX5, PCP4, PDP1, PELI1, PIN1, PLCL1, PLK1, POLQ, POMZP3, POP7, PPP1CB, PPP1R2, PRKD3, PROM1, PRP4K, PTPRM, PUDP, PVALB, RAB11FIP2,
RAD54B, RANBP6, RASGRP1, RASGRP3, RCBTB2, RGCC, RGS13, RGS5, RNF11, RPIA, RPP38, RPS4Y1, RRAS, RRM2, RTN2, RTP4, S100A8, S100A9, SASH1, SEC63, SELENOP, SELENOW, SERPINB7, SHCBP1, SIK1,
SIRT3, SLC30A1, SNX11, SORBS2, SORBS3, SORL1, SPARC, SPARCL1, SPR, SRGN, ST3GAL5, STC2, STEAP3, SUB1, TAGLN3, TBC1D4, TBC1D9B, TBX3, TCF4, TFB2M, TFPI2, TGFBI, TGOLN2, THUMPD1, TLE4,
TMEM123, TMEM204, TMEM243, TMPO, TOMM20, TRIB3, TRIM22, TSPAN7, TTK, TUBA4A, TXNDC9, UBE2J1, UBE2N, UBE2NL, UGP2, UPK1B, VTCN1, YPEL5, ZBTB18, ZEB1, ZMYM2, ZNF395

Down-regulated or lower (241):
ABHD17A, ABHD6, ABL1, ACP5, ACSL5, ACTN1, ADAM10, ADAT1, AGAP1, AKR1C3, ALDH3A2, ALDH3B2, ALG8, ANKRD10, ANO1, ANXA9, APEX1, APOA1, ARFIP2, ASS1, ATP1A1, ATP6V0D1, ATP6V1C1, BAMBI, BHLHE41,
C2CD5, CASP2, CCNF, CDS2, CEACAM1, CFDP1, CGRRF1, CHN2, CIAPIN1, CITED1, CLDN3, CLDN7, CLEC2B, CLIC5, COL6A2, CPNE1, CPVL, CRABP2, CSF3R, CST3, CTSK, CTSW, CTSZ, CYB561, DHRS11,
DHRS2, DIPK1A, DIRAS3, DKK1, DNAJC12, EHF, EMP2, ENPP1, EPPK1, ERG28, ESR1, EXOC5, FABP1, FAP, FCER1A, FCGBP, FCGR2A, FMOD, FOXL2, FXYD3, G6PD, GAB2, GALC, GALNT12, GALNT6,
GAS1, GAS6, GATA3, GCH1, GDE1, GGCT, GNLY, GRN, GUSB, HACD3, HAS2, HK2, HMG20B, HNRNPA0, HNRNPL, HOXC10, HOXC6, HSPA2, IL17RB, IL1B, IRF1, IRS2, KCNE4, KIAA0930, KLF4,
KRT14, KRT17, KRT18, KRT19, KYNU, LASP1, LIF, LITAF, LPAR2, LYPD1, MAX, MDK, MED13, MEP1A, MFAP2, MGAT4B, MGP, MLPH, MMP11, MNAT1, MNDA, MSRB1, MTA1, MUC13, MXRA5,
MYB, NFE2, NKX2-2, NLGN4X, NME3, NOP56, NPC2, NQO1, NVL, OGN, OLFM4, OLFML3, OPN3, OSBPL10, PAEP, PAK1, PCSK5, PDLIM4, PGAP3, PGC, PKP2, PLCB3, PLIN3, PLK2, PLPP2,
PLXNC1, PMP22, PODXL, PPIC, PPP1R10, PPT1, PRKACA, PSMF1, PTN, PTX3, PYCARD, RCAN1, RETREG1, RPL26L1, S100A14, S100A6, S100P, SATB2, SCAND1, SCARB1, SCGB1D2, SCGB2A2, SERPINA1, SERPINA3, SERPINA5,
SERPINB5, SERPINE2, SERPINI1, SFRP4, SGPP1, SH3BP4, SHTN1, SLC12A2, SLC16A6, SLC1A1, SLC20A1, SLC26A3, SLC27A3, SLC38A6, SLC39A6, SLC39A8, SLC75A1, SMPD1, SNCA, SORT1, SOX9, SPATS2L, SPDEF, SPINK1, STX3,
SUSD6, TECR, TENT5A, TFF1, TFF3, TIMM9, TIMP2, TLK2, TMC5, TMED10, TMEFF1, TMEM158, TMEM230, TMPRSS3, TNFAIP6, TNFRSF12A, TNFRSF1A, TPBG, TPK1, TPP1, TRIB2, TRIM16, TRIM36, TSPAN13, TSPAN6,
TSPAN8, TST, TYMP, UAP1L1, UBR7, UGT2A3, USP22, VCL, VPS16, VPS28, XK, ZCCHC14, ZEB2, ZFP36, ZNF165, ZNF91

Gene list: PRKCH
